Organism: Homo sapiens
Source: Harmonizome dataset CM4AI KOLF21J CRISPRi Gene Perturbation Atlas
Set type: gene perturbation
Association: gene-gene perturbation associations by differential expression of gene A following perturbation of gene B
Measurement: gene expression by RNA-seq

Increased expression (316):
AKR1D1, GDPD5, SOX30, SLC9B1, MICALL2, SELENBP1, LY6K, IGSF22, DPP7, RHBG, PADI4, COL6A3, COL8A2, CBLN1, MUC19, GZMM, CAPN11, FBXO4, H2BC7, MYH2, PSD4, SLC26A9, DSCAM, C11orf86, TRIL,
PI15, ATP2A1, FAM89A, CCDC177, LOC107985101, CR1, EXOC1L, TMEM200C, CARMIL3, MS4A4E, OSBPL7, TKTL1, DSG3, USP29, MS4A4A, AADACL3, MUC1, HORMAD2, OSGIN1, SCGB3A1, NCMAP, NIPSNAP3B, CCDC63, FCGBP, NME5,
PCDHB9, OR2AG2, CACNA1I, SLC16A6, SPOCD1, GLRA3, RGPD6, ZNF324, CLEC5A, DLL4, NPIPA2, OR5V1, COQ7, RUMY4, B3GNT9, TDRD1, B3GALT4, BAAT, TUBB8, TNFSF13, SHCBP1L, GPR22, IDUA, ARHGEF16, TRAT1,
AVPR2, CXCL1, POSTN, MYO16, TEX53, C9orf43, WDR64, KCND3, SPATC1, OR7D2, LEKR1, SLC22A1, CNTN3, FAM133A, ACE2, PXDC1, TMEM114, STARD6, ALX1, RIPK4, GPX2, LOC124906010, TMEM225B, INSYN2B, H4C2,
CPLANE2, PLPP4, DNAAF8, EOLA1, CFAP65, MISP3, FAAH, GBP6, YPEL4, PRR19, GLP2R, KLRF1, P2RY8, ATP6V1B1, TAS2R3, LTC4S, MS4A6E, GJA5, TMPRSS11F, HRH3, ENPP3, NOTO, TXLNB, NECAB2, FGF20,
OR2A25, HHEX, LOC390937, HAPLN1, CDK3, OR11A1, LDHAL6A, CALCA, TNFRSF18, EDAR, CRLF2, PANX2, PTPRQ, PCDHA4, CD300LG, TMEM229B, CDH9, PRSS56, C11orf96, CLRN1, GET4, ZNF784, DGCR6, BPI, ZNF547,
KLF4, CAMK2A, TMEM61, FBP2, CD53, CD52, SLCO2A1, SYNE3, ZNF671, HSPB2, CMTM5, NPIPB15, RND1, CCL28, VILL, DNAJB13, RAB40A, ZNF703, NLRC5, NLRC4, CLDN34, COX6A2, EMP1, CDH26, CCNI2,
RIBC1, SLC25A34, ADAP1, GPR150, ABI3, ATP7A, ACSS1, PDE11A, TMEM255B, GOLGA8N, RIIAD1, ITGAM, CTSO, MUCL1, SEC14L4, PCDH19, GRIN3B, GRIN3A, P2RX1, MAGIX, CTXN2, ABCB1, MESP1, FCRLB, GDPD4,
LYZ, LY6G6C, NTSR1, CD38, LY6G5C, OR2H2, GRAPL, GPNMB, RBP5, CYGB, BCAS1, LAMP5, SLCO1C1, PADI3, EYA4, NFE2, KIF19, AZU1, CASR, COL12A1, PADI2, ADAMTS18, SPDYE2B, POTEI, CD86,
FAM110D, MAPK11, CAMK1G, PRR15L, ECM1, CARD6, FGF8, NUTM2E, PTCHD4, RMDN3, C14orf39, LRRFIP1, TRIM37, RPS27L, SLC7A10, SLC25A30, OTOGL, HGSNAT, ALKBH2, DPEP1, QPRT, CDC14B, LAMA3, FOXO4, UNC45A,
XRCC1, MLYCD, GABPB1, PICALM, MBOAT2, NOM1, ATP8B3, MTMR4, F8, MESP2, KRR1, GAS2L3, LGMN, SSR2, PEX5L, UBP1, ANKZF1, FCF1, LEPROTL1, GNS, ZNF597, MTCL2, CES3, TYW5, VDAC3,
SEPTIN2, FMC1, EDRF1, CYC1, HEXIM1, SMC1A, ERGIC2, MT1X, MPI, UBR5, STK38L, SMAP2, PCSK2, CCDC68, ATP4A, NAV3, MYL11, RXRB, HMX2, ISG20, COMMD3, PSMD13, SLC17A7, CORIN, SUDS3,
SEC31A, SLC27A5, TXNRD1, SMYD5, SLC35F6, CABLES2, HTT, PPP4R2, ZDHHC17, PNKD, MAP2K4, BRPF3, ATP5F1A, FDXR, BTG3, RNPC3

Decreased expression (164):
HPSE2, TSPYL4, UPK3BL1, MVP, DNAJA4, SFXN3, CNDP1, HPGD, OSCP1, KLF5, ZNF629, INHA, CACNG4, TNNI3K, CCDC183, GDF5, HBQ1, PAMR1, GALNT16, TRPM2, LMO2, STOX1, GPR155, CYB561D1, AKAP14,
IKZF3, SPON2, RNPEPL1, DNAH2, TEKT3, RIN1, SCD5, ITGA6, MRGPRF, CFAP90, H2BC17, MYLK4, KCP, NAT1, H2AC13, NIBAN3, SPMIP6, CFAP44, HSH2D, KIFAP3, VSTM5, LRRC26, VPS33B, PCTP, NCOR1,
PAN2, OGFR, CECR2, ZNF518B, DENR, GSDMD, EFHC2, CES2, STK11IP, IRF1, ZNF213, DYRK4, SLC6A9, HYKK, ZNF24, INTU, ARHGAP21, TCAF1, CA5B, TSBP1, CC2D1B, ZNRF2, STEEP1, CASKIN1, PPM1F,
KHNYN, FANCD2OS, ATP1A3, RPA2, BCAS2, NCOA1, CD74, MTCP1, GABRG3, ZNHIT6, CHD8, NLGN1, CREBBP, NPAS2, CDS2, ASB13, PIK3AP1, USP12, RAB1A, CD320, RGL3, PTGR2, FAM111B, SLC30A9, CTNNA1,
ZNF385B, C1orf198, ABCA1, CFAP96, ADAMTS19, CNTRL, RMI2, ZDHHC2, GTPBP4, LYPD3, THEM4, MRPS25, LRRN2, SEPTIN10, LSM11, RNF19B, RYR3, FARS2, TMEM53, RNF213, SFXN5, POP1, DRC8, ALKBH5, EPC1,
CCDC126, FTSJ3, ADNP, RNF125, CD200, MRPS15, SMIM29, ZNF528, KRCC1, CFAP69, TCF19, SNCAIP, GRIK3, ABCD1, RAG1, H3C6, SERP2, ABHD11, CNOT12, SPA17, RAB3IL1, HAVCR2, NGF, STAMBPL1, SNX10,
SEMA6A, ZBTB26, THADA, ATP5F1E, CLPB, ZNF559, DVL2, IGF2R, TIMELESS, LTN1, SOX12, CIT, HACL1, GALNT13

Gene list: PRPF38B
pre-mRNA processing factor 38B.  (NCBI Entrez Gene Database, 55119)
